Organism: Homo sapiens
Source: Harmonizome dataset LINCS L1000 CMAP Signatures of Differentially Expressed Genes for Small Molecules
Set type: small molecule perturbation
Association: gene-small molecule associations by differential expression of gene following small molecule perturbation
Measurement: gene expression by L1000 assay

Increased expression (42):
NPTX2 NAT1 1060P11.3 CEACAM6 HERC6 ARHGEF40 BCL6 PDZK1IP1 PRUNE2 BST2 IGFBP2 PTGS2 MUC4 GSN ABHD4 FXYD3 TSC22D3 CEACAM7 ADGRG2 PPBP VWA1 SELENBP1 SH3BGRL CA11 ELF3
LCN2 YPEL5 COL4A5 TXNIP IFITM1 GLUL FGG ZNF185 KCNJ2 HMOX1 CSTA WIF1 MAOA TLE1 CFB JCHAIN CEBPA

Decreased expression (29):
ANXA3, AREG, CALML5, CAV1, CAV2, CCN1, CDC25A, CTNNAL1, DLX2, DUSP4, E2F2, ETV1, FABP7, FOSL1, GPX3, HMGA1, IER3, ITGB5, MAFF, MCM7, NFIB, NT5E, RPL37A, SCGB1D2, SCGB2A2,
SFRP1, SLC43A3, TNC, TOR1A

Set: BRD-K12343256_trametinib_BT20_24_h_3.33_um
